Gene list: GSK-429286A
Species: Homo sapiens
Database: Enrichr library LINCS L1000 Chem Pert Consensus Sigs
Set type: genes differentially expressed after treatment with a drug or compound
Resource: https://maayanlab.cloud/sigcom-lincs/#/Download

Up-regulated or higher (247):
AADAC ABCB6 ABCC3 ACAT2 ACSL5 ADH1B ADI1 ADIPOQ ADIRF AGPAT5 AHR AKAP7 AKR1C3 ALDH1A1 ALOX5 AMD1 ANO3 ANXA4 APLP2 APOA1 APOB APOH ARG2 ARNT2 ARPP21
ASPH ATP2A3 ATP9A BID C1R C2CD2 CASP8 CCL20 CCNB1 CD36 CD40 CDC25B CDC45 CDK1 CDKN2C CDS1 CEACAM5 CEMIP CFH CFI CHI3L1 CHST2 CLEC10A COMT CP
CPE CPT1A CRYBG1 CSGALNACT1 CYP1B1 DBI DCK DEFA5 DHRS2 DNAJC15 DPP4 DSCC1 DUOX2 E2F8 EFNB3 EI24 ELOVL6 EPCAM EPS8 ESPL1 ETNK1 F13A1 F5 FABP6 FAM111A
FBXL14 FCER1A FEN1 FGB FGFR2 FGG FGL2 FKBP4 FMOD FRZB GABRE GCHFR GCNT3 GDF15 GINS1 GOLGA8A GSTT1 HBB HK2 HMBS HNMT HOXA10 HOXB2 HOXC6 HS2ST1
HSPA8 HSPH1 IARS2 IDH1 IGFBP2 IGFBP5 IL17RB IL1R1 IL1R2 IMP3 IPO13 ISYNA1 ITIH3 KCNAB1 LBP LEPR LGR5 LMO2 LPAR6 LRP8 LXN LY6E LYZ MAN1A2 MANSC1
MAOA MCM6 MCUB MDK MGAT2 MMD MME MMP2 MPO MPZL2 MREG MRPS35 MRTFB MS4A4A MS4A6A MSANTD2 MYD88 NCAPD3 NEK2 NFE2 NME4 NMU NNMT NPTX2 NPY1R
NQO1 NRIP1 NUSAP1 OIP5 OPN3 ORC1 PCLAF PCNA PCP4 PDGFRA PEX11A PLA2G12A PLA2G2A PLCB1 PLIN1 PLIN2 POLE2 PON2 PPA2 PPL PRKAR2B PRR15L PSD3 PTS QPCT
RAB5IF RACGAP1 RAD51AP1 RAMP1 REG1A REG1B REG3A REV1 RFC3 RNF128 ROCK2 RRM2 RXYLT1 S100A4 S100A8 S100A9 S100P SCD SDC2 SELENOT SERPINA1 SGK1 SLC1A1 SLC24A3 SLC25A15
SLC30A1 SLC35A1 SLC37A4 SLC5A6 SLC61A1 SLC6A14 SLCO4A1 SMAD1 SNX13 SOD2 SPINK1 SPON2 SPRY1 ST6GAL1 STEAP1 STK39 SUV39H1 TBL1XR1 TF TFF1 TFPI TFRC TGFBI TMEM100 TMEM14B
TMEM165 TMEM177 TMEM97 TMPRSS4 TMT1A TMX4 TNFRSF11B TNFRSF21 TOP2A TSC22D1 TSPAN6 TSPAN8 TUBG1 TYMS UCP2 UGP2 USP7 WASF1 WNT5A WTAP ZDHHC13 ZWINT

Down-regulated or lower (245):
SCGB2A2 KLF9 F3 FGF9 WNT5B DDIT3 PSMD4 KDM6B DNAJB2 PLS3 DNAJC6 SLC3A2 NEBL HACD1 AQP1 DST NR1H2 SERINC1 TCP11L1 HMOX1 IL2RG NCALD RND3 CRYAB FOSL1
SNX7 DKK1 SPIN1 LTF TUBB2B TUBB6 CALML3 IFITM1 CXCL13 HBEGF NFASC GAS6 ETS1 LAPTM4B IL1B KRT17 RABAC1 IFI44L ANXA6 AUTS2 TNFAIP3 BRD2 QDPR NR1D2 ANOS1
MFAP2 BIN1 CSRP1 JAG1 PTX3 PER3 KCTD5 GJA1 OGA THBD COL9A2 ATF3 POPDC3 CAVIN1 FOSB NDRG1 GPM6B NPR3 AAMDC IKZF1 BRD4 CFDP1 CD59 HTRA1 PARD3
CAP1 CHGB SERPINE1 RIOK3 PFKL ACTN4 NPC1 HLTF PTN KLF7 RNF167 RRAGD ADAM10 ACTA2 PTHLH GNA13 UPP1 FERMT2 TNFSF10 CXCL3 PFKFB3 KLHL24 KLF6 KRT14 TPM2
ASNS ATP6V1G1 KLC1 NRIP3 CNN1 RPL36 RORA MEF2A TOX SERPINI1 RELB SUPT3H MEF2C TYRP1 CLTB CHD7 MSRB2 KDM3A GSTP1 GATA6 CEBPG PIP FLNC CCN2 HAL
AKT3 CRELD2 GEM PHGDH SERPINB2 MARCKS TAGLN ACTG2 DLK1 KRT5 EZR CX3CR1 SORT1 TGFB1I1 PEG10 RCAN1 CBS CDH1 SH3BGR CKB P3H2 KLF10 TUFT1 MAP1B VEGFC
PTGDS EFHD1 CDC20 CSRP2 MATN2 IRF1 CRISPLD2 DIPK1A BPHL PTPRK MT1F TNIP1 ACTC1 RALA INA ELL2 IFIT2 HAS2 SNAP25 CAPG CTH HLA-B PMAIP1 IER2 S100A2
PPP1R13L CORO1A MAGED2 OLFML2A U2AF1 CD9 COL4A6 MICAL2 MXI1 GOLIM4 KRT1 FHOD3 IFRD1 CDC42EP3 NAV2 AGTPBP1 AK4 FSTL1 ID3 MT1X MYL9 PADI2 GBP1 CCN1 ATF4
PSAT1 ENPP1 NVL EFNB2 SELE CAPN3 NEFM ACKR3 VEGFA TUBB2A TSPAN3 SFN CCNB1IP1 KRT7 SRPX OARD1 PPP1R15A ADGRE1 ALOX5AP PDE4D NR3C1 MAL KLHL21 FAM107A AHNAK2
JARID2 LBH PAN2 THBS1 ALDH3B1 MAFF GADD45B FRS2 PODXL AMOTL2 PLAGL1 LAMP3 GADD45A IFI27 TREM1 CHAC1 MBP HSPA6 BAMBI ERP29
